# Antibiotic Host-Microbiome Upper Tract GSE114588 1

Organism: Homo sapiens
Source: Enrichr library RNAseq Automatic GEO Signatures Human
Set type: genes differentially expressed between conditions of a GEO RNA-seq study

Up-regulated or higher (250):
ABCB4, AC025335.1, ACADSB, ACTL6A, ADAM28, ADAMTS5, ADARB1, ADAT2, ADGRA3, AFF3, AGL, AIRIM, AKTIP, ALDH5A1, ANAPC1, ANAPC1P1, ANKH, ANXA9, APEX1, ARL10, ASB1, BACE2, BRD3OS, BRD8, BRI3BP,
BTLA, C12orf42, C1QTNF3, C2orf15, C5orf63, CAMK1D, CAMK2G, CAPN14, CARF, CASS4, CBY1, CCDC191, CD1C, CD1E, CD200, CD22, CD24, CDHR1, CDHR3, CENPV, CEP44, CEP70, CFAP418, CIRBP, CNR1,
CNR2, COL19A1, CPSF6, CR2, CSGALNACT1, CYB561D1, DDHD2, DEPDC7, DNAAF10, DPF3, DPH5, DYRK4, EARS2, EEF1A1P19, EIF2D, ELP1, ELP2, EMC3-AS1, EML5, EPX, FAM184A, FAM186B, FAM216A, FBXW8, FCER1A,
FCRL1, FCRL3, FITM2, FMNL3, GALNT12, GDF9, GLYATL1B, GPAM, GPATCH11, GS1-259H13.13, GTF2IRD2B, HABP4, HEMK2, HLA-DOA, HNRNPA1L2, HTR3A, IL24, IL36A, IL7, IMPDH2, ING5, ITFG2, ITGAE, JPT2, JRK,
KBTBD3, KCTD7, KIAA0753, KLHL3, KLHL36, LCN10, LDLRAD4, LINC02210, LL0XNC01-131B10.2, LMLN, LRRC37A17P, LYRM4, LYRM7, MAP3K4, MAP3K9, MAPKAPK5, MAVS, MBLAC2, METAP1D, METTL23, MICAL3, MIPEPP3, MPRIP, MROH8, MRTFB,
MS4A1, MTFMT, MYEF2, MYLK4, NAT10, NLRC3, NRCAM, OSBPL10, OSGEPL1, OTUD7A, PCMTD2, PDE7A, PIAS2, PIGL, PIK3C2B, PJVK, PLPP5, PM20D2, PMS2P6, POLR1E, PPT2, PTPDC1, QARS, RAB37, RAB9B,
RALGPS2, RFXAP, RP11-1023L17.1, RP11-1277A3.2, RP11-255H23.2, RP11-327P2.7, RP11-480N24.4, RP11-864I4.1, RP4-733B9.1, RPL7P9, RPS15AP27, SCAI, SCMH1, SDK2, SDR42E1, SEMA4G, SH3YL1, SKP2, SLC25A53, SLC35B4, SLC35E2B, SLC7A6, SLC9A7, SMARCA1, SNHG28,
SNRNP200, SNX29P2, SOCS7, SPEF2, STARD5, STARD9, STK17A, STRBP, TARBP1, TARS3, TAS2R3, TBC1D4, TEAD2, TGFB3, THEM4, THNSL1, TLR10, TMEM117, TMEM42, TNRC6C, TPTE2P5, TRAF5, TRAJ16, TRIM66, TRIO,
TRMT13, TRMT2B, TTC3, TTC3P1, UBE2FP3, UBE4B, UNC119B, UPF3A, UQCC6, USP44, VIPR1, XKRX, ZC3H8, ZCCHC18, ZFP3, ZHX3, ZKSCAN1, ZKSCAN7, ZNF10, ZNF181, ZNF229, ZNF23, ZNF248, ZNF285, ZNF286A,
ZNF287, ZNF30, ZNF33B, ZNF345, ZNF354A, ZNF395, ZNF512, ZNF529, ZNF540, ZNF544, ZNF549, ZNF550, ZNF594, ZNF599, ZNF606, ZNF607, ZNF704, ZNF711, ZNF740, ZNF749, ZNF767P, ZNF778, ZNF84, ZNF860, ZNF91

Down-regulated or lower (250):
ABCA1, ABTB2, ACP2, ACTA2, ACVRL1, ADM, AEN, AKIRIN2, ALAS1, ANKFY1, ANO7L1, APOBEC3A, APOBEC3B, APOBEC3H, APOL1, APOL6, ARHGAP23, ARK2N, ATF5, ATOX1, AXL, BCL2A1, BLOC1S1, BLVRA, BRCA2,
C18ORF21, C1orf54, C1QB, C1QC, C2, C3AR1, C3orf38, CARS1, CBR1, CCL3, CCR1, CCRL2, CD276, CD300E, CDKN1A, CEBPB, CFB, CMPK2, CMTR1, CNP, COPG1, CPEB2, CREM, CTSA, CTSL,
CXCR2P1, CYSTM1, DCTN4, DCUN1D3, DDB2, DDIT3, DDX60L, DHX58, DUSP5, DYNLT1, E2F2, EDA2R, EHD4, EIF2AK2, ELMO2, ELOVL3, EMP3, EPHB2, EPSTI1, ERICH3, FAM20A, FCGR1A, FCGR1CP, FFAR2, FFAR3,
FKBPL, FLVCR2, FUT4, FZD5, GABARAPL1, GAPDHP14, GBA1, GCH1, GLUL, GMPR, GNG5, GPR84, GTPBP1, GTPBP2, GUSB, H1-0, H1-2, H2BC18, H2BC21, H2BC5, H3-3B, HAVCR2, HERC5, HERC6, HESX1,
IER5, IFI27, IFI30, IFI35, IFI44, IFI44L, IFI6, IFIH1, IFIT1, IFIT3, IFIT5, IFITM1, IFITM2, IFITM3, IGHEP2, IL10, IL15RA, IL1RN, IL4I1, IRF9, ITGA7, JARID2, JPH4, KCTD14, KIAA1958,
LAP3, LDLR, LGALS3BP, LGALS9, LILRA5, LILRB1, LILRB2, LILRB4, LMO2, LONRF1, MAFB, MAIP1, MARCKS, MDM2, MICB, MMP19, MOV10, MPDU1, MPO, MRPS22, MSR1, MTHFD2, MX1, MX2, MXD1,
MYD88, NAPA, NECTIN2, NEU1, NEXN, NFKBIZ, NHSL1, NMI, NRBP1, NT5C3A, OAS1, OAS2, OAS3, OASL, OTOF, P2RY6, PARP12, PARP9, PDCD1LG2, PHF11, PLAC8, PLAGL2, PLK2, PLSCR1, PLSCR2,
PLXNA2, PML, PSEN2, PTPRU, PTX3, RAB39A, RAB5IF, RAB8A, RASGEF1B, RGL1, RHOB, RIN2, RIPK3, RLIM, RNASE2, RNF114, RNF19B, RP11-139K1.2, RP11-611O2.3, RPS27L, RSAD2, RTP4, RUBCN, RUFY4, RUMY1,
S1PR2, SAMD4A, SAT1, SDE2, SDSL, SERPING1, SIGLEC1, SIL1, SIPA1L2, SLC12A8, SLC35F6, SLC3A2, SMCR8, SOCS3, SPATS2L, SRC, SRGAP2, SRGAP2C, ST8SIA4, STAC3, TCF7L2, TCN2, TDRD7, TENT5A, TFG,
TIMP1, TMEM135, TMEM255A, TMT1B, TNFSF9, TOMM40L, TOR1B, TRIB1, TRIM22, TRIM26, TRIM5, TUFT1, UBE2L6, USP18, VDR, VSIG10L, XAF1, ZBP1, ZBTB43, ZCCHC2, ZFP36, ZFYVE26, ZNF267, ZNF350, ZNFX1

Study: GSE114588
